Set: raubasine-2898
Species: Homo sapiens
Database: Harmonizome dataset CMAP Signatures of Differentially Expressed Genes for Small Molecules
Set type: small molecule perturbation
Association: gene-small molecule associations by differential expression of gene following small molecule perturbation
Measurement: gene expression by microarray

Increased expression (99):
- GPER1 (G protein-coupled estrogen receptor 1)
- PDE4DIP (phosphodiesterase 4D interacting protein)
- GH1 (growth hormone 1)
- C10orf95 (chromosome 10 open reading frame 95)
- GGA3 (golgi associated, gamma adaptin ear containing, ARF binding protein 3)
- MEGF8 (multiple EGF like domains 8)
- SMC1A (structural maintenance of chromosomes 1A)
- PMFBP1 (polyamine modulated factor 1 binding protein 1)
- CNTNAP2 (contactin associated protein 2)
- EFEMP2 (EGF-like fibulin extracellular matrix protein 2)
- TMLHE (trimethyllysine hydroxylase, epsilon)
- OR2B6 (olfactory receptor family 2 subfamily B member 6)
- RABEP2 (rabaptin, RAB GTPase binding effector protein 2)
- ATN1 (atrophin 1)
- MLXIP (MLX interacting protein)
- CR1 (complement C3b/C4b receptor 1 (Knops blood group))
- NPC1 (NPC intracellular cholesterol transporter 1)
- PIN1P1 (peptidylprolyl cis/trans isomerase, NIMA-interacting 1 pseudogene 1)
- KLK11 (kallikrein related peptidase 11)
- HOXB2 (homeobox B2)
- SLC30A3 (solute carrier family 30 member 3)
- RIMS3 (regulating synaptic membrane exocytosis 3)
- MFAP5 (microfibril associated protein 5)
- MAPK8IP2 (mitogen-activated protein kinase 8 interacting protein 2)
- PPP2R1B (protein phosphatase 2 scaffold subunit Abeta)
- RASA3 (RAS p21 protein activator 3)
- PKD1 (polycystin 1, transient receptor potential channel interacting)
- ALDOB (aldolase, fructose-bisphosphate B)
- SYNGR1 (synaptogyrin 1)
- ARTN (artemin)
- FGD1 (FYVE, RhoGEF and PH domain containing 1)
- DOCK9 (dedicator of cytokinesis 9)
- PRKAR1B (protein kinase cAMP-dependent type I regulatory subunit beta)
- C2orf68 (chromosome 2 open reading frame 68)
- C22orf46P (chromosome 22 open reading frame 46, pseudogene)
- CACNB1 (calcium voltage-gated channel auxiliary subunit beta 1)
- CDH11 (cadherin 11)
- GNA15 (G protein subunit alpha 15)
- CYP1A1 (cytochrome P450 family 1 subfamily A member 1)
- TSPAN9 (tetraspanin 9)
- BANK1 (B cell scaffold protein with ankyrin repeats 1)
- ELK3 (ETS transcription factor ELK3)
- CD82 (CD82 molecule)
- IL1RN (interleukin 1 receptor antagonist)
- ERC1 (ELKS/RAB6-interacting/CAST family member 1)
- ZFP64 (ZFP64 zinc finger protein)
- TBC1D19 (TBC1 domain family member 19)
- AK1 (adenylate kinase 1)
- SLC6A6 (solute carrier family 6 member 6)
- VPS37A (VPS37A subunit of ESCRT-I)
- EDN1 (endothelin 1)
- NPFFR1 (neuropeptide FF receptor 1)
- ARC (activity regulated cytoskeleton associated protein)
- RASAL1 (RAS protein activator like 1)
- SLC16A5 (solute carrier family 16 member 5)
- CAPN10 (calpain 10)
- KIAA0319L (KIAA0319 like)
- PLLP (plasmolipin)
- TCHH (trichohyalin)
- ZNF230 (zinc finger protein 230)
- NUMA1 (nuclear mitotic apparatus protein 1)
- FLOT1 (flotillin 1)
- SAG (S-antigen visual arrestin)
- A1CF (APOBEC1 complementation factor)
- RHBG (Rh family B glycoprotein)
- ATP11A (ATPase phospholipid transporting 11A)
- ANPEP (alanyl aminopeptidase, membrane)
- COL21A1 (collagen type XXI alpha 1 chain)
- HIVEP3 (HIVEP zinc finger 3)
- KDM4B (lysine demethylase 4B)
- EXPH5 (exophilin 5)
- GSTA3 (glutathione S-transferase alpha 3)
- MST1L (macrophage stimulating 1 like (pseudogene))
- CALML5 (calmodulin like 5)
- PDHA2 (pyruvate dehydrogenase E1 subunit alpha 2)
- BORCS6 (BLOC-1 related complex subunit 6)
- KCNJ15 (potassium inwardly rectifying channel subfamily J member 15)
- OTUB2 (OTU deubiquitinase, ubiquitin aldehyde binding 2)
- OSBPL10 (oxysterol binding protein like 10)
- EGFR (epidermal growth factor receptor)
- ABCD1 (ATP binding cassette subfamily D member 1)
- PPFIBP2 (PPFIB scaffold protein 2)
- SDC2 (syndecan 2)
- LDHB (lactate dehydrogenase B)
- OAS2 (2'-5'-oligoadenylate synthetase 2)
- SLC25A30 (solute carrier family 25 member 30)
- DOCK10 (dedicator of cytokinesis 10)
- JAK3 (Janus kinase 3)
- ICA1 (islet cell autoantigen 1)
- PDPN (podoplanin)
- SEC14L4 (SEC14 like lipid binding 4)
- CACNG1 (calcium voltage-gated channel auxiliary subunit gamma 1)
- ACACB (acetyl-CoA carboxylase beta)
- EPS15L1 (epidermal growth factor receptor pathway substrate 15 like 1)
- NR3C1 (nuclear receptor subfamily 3 group C member 1)
- GLT8D2 (glycosyltransferase 8 domain containing 2)
- CREBBP (CREB binding lysine acetyltransferase)
- HR (HR lysine demethylase and nuclear receptor corepressor)
- ZNF197 (zinc finger protein 197)

Decreased expression (99):
ABCA7, ABI3BP, ACAD10, ACTG2, AGMAT, ANKRD40, ASIC3, ATG16L1, BTBD8, C19orf73, CAPN15, CAPN5, CCP110, CHST11, CHST8, CIC, CLCF1, CLSTN2, CXXC4, DCAF4, DEPTOR, DMTN, DNAJC3, DNALI1, DNMT3A,
DYSF, ERCC4, FAM131A, FAM169A, FAM204A, FAM76A, FBXW4P1, FKBP1B, FOSL1, FOXN2, GABRB2, GAMT, GIT1, GLS2, GNG7, GPRIN2, GRB7, H3C2, H4C4, HDAC11, HOXC4, HOXC5, HP1BP3, INPP1, IRF2,
LYL1, LYRM9, LZTFL1, MAFB, MAP3K20, MAP4K2, MDM4, NDE1, NECTIN3, NOS1AP, NPIPB15, NXPE3, ODAD2, PGM1, PHC1, PHF14, PIM2, PITX2, PLD2, POLR1F, PRPH, RASSF1, RCBTB2, RNF170, SCN1B,
SCRN3, SLC12A6, SLC2A8, SOWAHC, STEEP1, SYBU, TAGLN, TBX19, TGFBRAP1, TLR5, TMA16, TMEM209, TRIM21, TRNAU1AP, TUBA3C, UBQLN4, USP27X, VAX2, VCPIP1, YY2, ZNF227, ZNF532, ZNF639, ZNF862
